Organism: Homo sapiens
Source: Enrichr library LINCS L1000 Chem Pert
Set type: genes differentially expressed after treatment with a drug or compound
Resource: https://clue.io/

Up-regulated or higher (142):
ABCC3, ABHD4, ADGRG6, AGR2, AKAP8L, AKR1C3, APOD, APOE, ASAP2, ASNS, ATF4, BDH1, BNIP3L, BTG1, CAMK2N1, CAMLG, CCN2, CCNB1IP1, CCNG2, CDH17, CDK19, CDKN1C, CEACAM6, CERS6, CRIM1,
CRISP3, CST1, CTDSP2, CTSD, CYFIP2, DDB2, DDIT3, DKK1, DNAJC6, DST, DUSP10, DUSP6, EDN1, EFNA5, EIF1, ERBB2, ERBB3, FAM114A1, FAM50A, FGG, FLNB, FOXN3, FOXO4, GABARAP, GABARAPL1,
GPR137B, GRB10, GRN, GSDMB, GSDME, GULP1, H1-0, HBP1, HEBP1, HSD17B11, HSPA1A, HTATIP2, IFRD1, IGBP1, IRS2, ITGA3, KLF6, KRT81, LBH, LDOC1, LEPR, LETMD1, LGALS8, LRP10, LTBP3,
LY75, MACF1, MAFF, MAP1B, MARCKS, MDK, MGAT4B, MGLL, MLPH, MTMR11, MVP, MYO6, NAV2, NELL2, NIPSNAP1, NPC1, NQO1, NR1D2, NUPR1, PCGF2, PCK2, PDCD4, PDZK1IP1, PHGDH, PLAAT3,
PLAT, PLPP2, PNMA2, POLD4, PPM1H, PROM1, PTX3, PYGL, RPS11, RPS27L, SAT1, SEMA3B, SLC7A1, SLC7A11, SLC7A7, SNHG32, SPATA20, SRC, SRPX, SRRM2, STOM, STXBP2, SULT1A1, TBL1X, TFE3,
TFF1, TFPI, TGFBR2, TM4SF20, TMC5, TNFRSF10B, TPBG, TPP1, TSC2, TWF2, VPS13B, WIPI1, WSB1, YARS1, ZBTB38, ZNF277, ZNF91

Down-regulated or lower (121):
- ZWINT (ZW10 interacting kinetochore protein)
- NUP85 (nucleoporin 85)
- CCND2 (cyclin D2)
- HSD11B1 (hydroxysteroid 11-beta dehydrogenase 1)
- LRRC17 (leucine rich repeat containing 17)
- GINS1 (GINS complex subunit 1)
- CFH (complement factor H)
- SPP1 (secreted phosphoprotein 1)
- MCM4 (minichromosome maintenance complex component 4)
- JCHAIN (joining chain of multimeric IgA and IgM)
- ORM1 (orosomucoid 1)
- GCLM (glutamate-cysteine ligase modifier subunit)
- P2RY14 (purinergic receptor P2Y14)
- MCM10 (minichromosome maintenance 10 replication initiation factor)
- DUT (deoxyuridine triphosphatase)
- CDC6 (cell division cycle 6)
- ECM1 (extracellular matrix protein 1)
- CD1E (CD1e molecule)
- S100A2 (S100 calcium binding protein A2)
- CHEK2 (checkpoint kinase 2)
- ID3 (inhibitor of DNA binding 3)
- RANBP1 (RAN binding protein 1)
- ALOX5 (arachidonate 5-lipoxygenase)
- FABP5 (fatty acid binding protein 5)
- TRIP13 (thyroid hormone receptor interactor 13)
- GJA1 (gap junction protein alpha 1)
- TUBB4B (tubulin beta 4B class IVb)
- TMPO (thymopoietin)
- ODC1 (ornithine decarboxylase 1)
- MCM6 (minichromosome maintenance complex component 6)
- COL1A2 (collagen type I alpha 2 chain)
- ME2 (malic enzyme 2)
- IGL (immunoglobulin lambda locus)
- SPARCL1 (SPARC like 1)
- CCL18 (C-C motif chemokine ligand 18)
- MCM5 (minichromosome maintenance complex component 5)
- TAGLN (transgelin)
- SLPI (secretory leukocyte peptidase inhibitor)
- VRK1 (VRK serine/threonine kinase 1)
- DLAT (dihydrolipoamide S-acetyltransferase)
- MAGEA6 (MAGE family member A6)
- RAB20 (RAB20, member RAS oncogene family)
- POLE2 (DNA polymerase epsilon 2, accessory subunit)
- SFN (stratifin)
- S100A8 (S100 calcium binding protein A8)
- THY1 (Thy-1 cell surface antigen)
- HSPB8 (heat shock protein family B (small) member 8)
- ADI1 (acireductone dioxygenase 1)
- KIT (KIT proto-oncogene, receptor tyrosine kinase)
- PSMD12 (proteasome 26S subunit, non-ATPase 12)
- CADM1 (cell adhesion molecule 1)
- ID4 (inhibitor of DNA binding 4)
- SCGB2A1 (secretoglobin family 2A member 1)
- RRM2 (ribonucleotide reductase regulatory subunit M2)
- SDF2L1 (stromal cell derived factor 2 like 1)
- CCNA2 (cyclin A2)
- SERPINF1 (serpin family F member 1)
- C1S (complement C1s)
- IL1R2 (interleukin 1 receptor type 2)
- FEN1 (flap structure-specific endonuclease 1)
- SPRR3 (small proline rich protein 3)
- PRPS1 (phosphoribosyl pyrophosphate synthetase 1)
- IL1R1 (interleukin 1 receptor type 1)
- GLIPR1 (GLI pathogenesis related 1)
- CCNE1 (cyclin E1)
- GRWD1 (glutamate rich WD repeat containing 1)
- CDC25A (cell division cycle 25A)
- CAT (catalase)
- PDGFRA (platelet derived growth factor receptor alpha)
- SKP2 (S-phase kinase associated protein 2)
- ASF1A (anti-silencing function 1A histone chaperone)
- UCHL5 (ubiquitin C-terminal hydrolase L5)
- TCTN1 (tectonic family member 1)
- POLR1G (RNA polymerase I subunit G)
- SNRNP25 (small nuclear ribonucleoprotein U11/U12 subunit 25)
- GGH (gamma-glutamyl hydrolase)
- GPI (glucose-6-phosphate isomerase)
- LGALS3BP (galectin 3 binding protein)
- RRM1 (ribonucleotide reductase catalytic subunit M1)
- COL15A1 (collagen type XV alpha 1 chain)
- PHLDA1 (pleckstrin homology like domain family A member 1)
- DHRS2 (dehydrogenase/reductase 2)
- CD24 (CD24 molecule)
- DCN (decorin)
- MRPS7 (mitochondrial ribosomal protein S7)
- VSNL1 (visinin like 1)
- CETN2 (centrin 2)
- CISH (cytokine inducible SH2 containing protein)
- RFC3 (replication factor C subunit 3)
- PRDX2 (peroxiredoxin 2)
- MCAM (melanoma cell adhesion molecule)
- TCF21 (transcription factor 21)
- FOXF1 (forkhead box F1)
- VDAC3 (voltage dependent anion channel 3)
- PEBP1 (phosphatidylethanolamine binding protein 1)
- NTRK2 (neurotrophic receptor tyrosine kinase 2)
- WDR77 (WD repeat domain 77)
- TIPIN (TIMELESS interacting protein)
- ENPP2 (ectonucleotide pyrophosphatase/phosphodiesterase 2)
- IGF1 (insulin like growth factor 1)
- LMO4 (LIM domain only 4)
- DSCC1 (DNA replication and sister chromatid cohesion 1)
- COL3A1 (collagen type III alpha 1 chain)
- SLC47A1 (solute carrier family 47 member 1)
- H2AX (H2A.X variant histone)
- TFRC (transferrin receptor)
- DNAJA1 (DnaJ heat shock protein family (Hsp40) member A1)
- PBK (PDZ binding kinase)
- PAICS (phosphoribosylaminoimidazole carboxylase and phosphoribosylaminoimidazolesuccinocarboxamide synthase)
- ZNF22 (zinc finger protein 22)
- CDK1 (cyclin dependent kinase 1)
- GALNT3 (polypeptide N-acetylgalactosaminyltransferase 3)
- CCNE2 (cyclin E2)
- TMEM70 (transmembrane protein 70)
- GINS2 (GINS complex subunit 2)
- POLA2 (DNA polymerase alpha 2, accessory subunit)
- TK1 (thymidine kinase 1)
- MPZL2 (myelin protein zero like 2)
- CHI3L1 (chitinase 3 like 1)
- ATAD2 (ATPase family AAA domain containing 2)
- XIST (X inactive specific transcript)

Gene set: LJP009 HEPG2 24H-GSK-1059615-10
